CRCGN015_MCF10A.TP53.M_24H:C06
Homo sapiens, Harmonizome dataset Carcinogenome Chemical Perturbation Carcinogenicity Signatures

tranilast 11.11 um perturbation at 24 h in MCF10A.TP53.M (Carcinogenome)

Set type: small molecule perturbation
Association: gene-small molecule perturbation associations by differential expression of gene following small molecule perturbation
Measurement: gene expression by L1000 assay

Increased expression (13):
- EDEM1 (ER degradation enhancing alpha-mannosidase like protein 1)
- NFKBIE (NFKB inhibitor epsilon)
- SQOR (sulfide quinone oxidoreductase)
- BAMBI (BMP and activin membrane bound inhibitor)
- CCDC92 (coiled-coil domain containing 92)
- SPAG4 (sperm associated antigen 4)
- ADAM10 (ADAM metallopeptidase domain 10)
- BID (BH3 interacting domain death agonist)
- NOTCH1 (notch receptor 1)
- CCL2 (C-C motif chemokine ligand 2)
- CAPN1 (calpain 1)
- SCAND1 (SCAN domain containing 1)
- PECR (peroxisomal trans-2-enoyl-CoA reductase)

Decreased expression (15):
NPDC1, CCNB2, TIMP1, RPIA, MTERF3, NT5DC2, KDM3A, PCNA, CD58, ACAA1, NSDHL, CCNB1, RAD51C, DECR1, SGK1
